Organism: Homo sapiens
Source: Enrichr library LINCS L1000 Chem Pert
Set type: genes differentially expressed after treatment with a drug or compound
Resource: https://clue.io/

Up-regulated or higher (73):
ADGRG1, ANXA7, APOC4, ARFIP1, ARID5B, ART3, ASGR2, ASH1L, ATF4, ATP2B2, ATP5PF, AURKA, BCL6, BRCA2, BTBD2, C11orf71, CANT1, CCDC59, CCNB2, CEP290, CLCN3, CMTR1, CNPPD1, CYP1A2, CYTH1,
DDR1, DKK3, EHD2, EPS15, ERG, FAM184A, FN1, GINS3, GLUL, GNAT1, GPATCH1, GYPA, HLA-DQB1, HS3ST3A1, HTR3A, IFT81, IGHD, IGSF3, IL16, IL1R1, KIF1B, LAP3, LGI1, MAP7D1, NPHP4,
OPA1, OR10J1, OR7E14P, PCM1, PDIA5, PFKL, PKLR, PRCP, PRDX1, RAB27A, REEP4, RNH1, SLC14A2, SMNDC1, SOX11, TIPARP, TRIM13, TRPM3, ZNF821, ZSCAN5A, ZSWIM1, ZWILCH, ZWINT

Down-regulated or lower (71):
ABCB6, ADCK2, ADCY2, AGPAT1, AGXT, AKAP13, ALDH3A2, ALDOB, AMACR, ANKRD10, ANXA11, AOAH, ASMT, ATG12, ATP6V1C1, ATXN7L1, BAG4, BCLAF1, BHLHE40, BMP7, BTN2A2, CA14, CARMIL1, CCDC22, CCND2,
CCNH, CD7, CDC42EP1, CDHR1, CDKL3, CEBPB, CENPN, CETN3, CPNE6, CRHR1, CTTN, CYP4B1, DBH, DHPS, ELAVL1, ERLIN1, FDFT1, FGF1, GFAP, GNG13, GNL3LP1, GPC4, GPR63, GPRASP3, HDC,
INO80B, KAT7, KHDRBS3, KNG1, LRPAP1, PAN2, PGRMC1, PPIC, PPID, PRPF18, PRY, PSMD10, PTPRC, RAC2, RAD50, RECK, SOX4, STAMBP, SYK, TFAP2A, XPNPEP2

Gene set: CPC001 HCC515 6H-isoflupredone acetate-10.0
